# TRUB2

Organism: Homo sapiens
Source: Harmonizome dataset CM4AI KOLF21J CRISPRi Gene Perturbation Atlas
Set type: gene perturbation
Association: gene-gene perturbation associations by differential expression of gene A following perturbation of gene B
Measurement: gene expression by RNA-seq

TruB pseudouridine (psi) synthase family member 2. Pseudouridine is an abundant component of rRNAs and tRNAs and is enzymatically generated by isomerization of uridine by pseudouridine synthase (Zucchini et al., 2003 [PubMed 12736709]).[supplied by OMIM, Mar 2008] (NCBI Entrez Gene Database, 26995)

Increased expression (244):
FOXL1, ZNF662, PON1, EPPIN, HYAL3, OR10A4, OSR2, GJB2, ASB10, ADH1A, TSGA13, CYP2E1, SPINK1, FOLR1, RASL10A, CSRP3, NKAPL, SLC6A4, ZNF492, VWA5B2, SLC26A4, OR8A1, SHCBP1L, NRROS, ABCG5,
STAP1, EMCN, PANO1, RNASE6, SMCO3, CD3G, CD36, IRX5, LOXL4, ITIH6, SPACA7, OR4D9, GNAT3, GMFG, TMEM217, LCN15, PKD2L1, TTLL8, C8orf74, SLC43A2, MMP20, ASCL5, TAS2R3, COXFA4L2, DERPC,
ZNF726, OR10H1, MCHR2, STMN4, SMLR1, TRIM31, OR51M1, ARL14EPL, DNAAF8, DYNLT4, H2BW1, DRC5, STRIT1, DPEP2NB, PRRT1B, ZNF593OS, H3C13, MUCL3, ACP4, TEX13D, CSAG1, CNTN6, PCDHGC4, UGT2B28, ZIC4,
OR51B5, TNFRSF19, RHOXF2, CDX2, IZUMO4, ATP13A5, OR2A7, GZMM, MIP, PIWIL3, NPIPB8, FGFBP2, STARD6, PLD4, LRRC3C, UTS2, NR0B1, EXOC3L1, PRR4, P2RY6, OXER1, KAZALD1, CCL27, KRT4, LRCOL1,
NGB, PCDHGA2, CLEC7A, WNT7A, AGXT2, SPRN, MUC17, ZFP92, ANKRD62, TEX12, ARL13A, TG, TTC9B, KCNK3, ODF1, CYP1A1, GLOD5, CXCR6, AQP8, WFDC1, F2RL2, AKNAD1, LCNL1, EDN1, SLC6A13,
MR1, PAGE4, ALDH3B2, AKR1B15, TPSG1, EPHA3, BCL2A1, CLCNKA, FCAR, THEM5, TRIM7, IL25, TMPRSS13, ADAM18, CYP3A43, LMX1A, ADRA1B, ZPBP, FCER1G, TMEM176A, VMO1, GCNT3, CFI, BCL2L15, MYADML2,
GRAPL, SUN3, ABCA13, PDCD1LG2, UBXN10, AMER2, URAD, USP17L7, NPAS4, CETP, CD8B, DPRX, C7orf78, COQ3, SLC25A20, TIMM10B, LHX8, FMO1, GREM2, SMTNL2, DRD4, ZBED6, KRTAP13-4, GPNMB, PRSS51,
KCNH3, IRX1, HPGD, BEND3, PLEKHM2, DNAJB7, PSKH2, ECH1, AMH, DET1, SIL1, KPTN, SLC35D4, EDC4, EP400, FOSL2, WIF1, ZFP3, SPAG7, FIP1L1, PSMD5, ZFP37, ARL17B, SLC6A8, GPS1,
IL34, PRRG4, GFM1, RPS20, CORO1B, MYH9, GET3, COMMD2, ACOT1, GREP1, ACACA, TEX101, ARMC9, VSNL1, IQCB1, OSGEP, CASQ1, ZXDC, PPP1R12A, TAF9, ATP5MF, SEH1L, ST8SIA1, ZZZ3, IKZF2,
JDP2, ACVR2A, RNF215, TCF19, TLCD3B, TIMCC, ZNF526, RPL12, LPIN2, OBI1, NDUFA8, SART1, CD276, SNX9, UBLCP1, EPRS1, SMPDL3A, SYNDIG1L, PHLDA2

Decreased expression (103):
- THRSP (thyroid hormone responsive)
- PABPC1L2A (poly(A) binding protein cytoplasmic 1 like 2A)
- DDTL (D-dopachrome tautomerase like)
- CCR9 (C-C motif chemokine receptor 9)
- MYH15 (myosin heavy chain 15)
- ZBTB16 (zinc finger and BTB domain containing 16)
- P2RY8 (P2Y receptor family member 8)
- PCDHA3 (protocadherin alpha 3)
- FGF16 (fibroblast growth factor 16)
- FPR1 (formyl peptide receptor 1)
- SOX18 (SRY-box transcription factor 18)
- SGCG (sarcoglycan gamma)
- ETV2 (ETS variant transcription factor 2)
- CPLX1 (complexin 1)
- SFTPB (surfactant protein B)
- NME5 (NME/NM23 family member 5)
- SOWAHB (sosondowah ankyrin repeat domain family member B)
- PCP4L1 (Purkinje cell protein 4 like 1)
- C11orf96 (chromosome 11 open reading frame 96)
- ITGA11 (integrin subunit alpha 11)
- RBM24 (RNA binding motif protein 24)
- KLK2 (kallikrein related peptidase 2)
- INSM1 (INSM transcriptional repressor 1)
- SCARF1 (scavenger receptor class F member 1)
- IFT70B (intraflagellar transport 70B)
- PTGER1 (prostaglandin E receptor 1)
- C9orf43 (chromosome 9 open reading frame 43)
- ZC3H12D (zinc finger CCCH-type containing 12D)
- CALB2 (calbindin 2)
- BMPER (BMP binding endothelial regulator)
- KCNK17 (potassium two pore domain channel subfamily K member 17)
- H3C10 (H3 clustered histone 10)
- PIK3C2B (phosphatidylinositol-4-phosphate 3-kinase catalytic subunit type 2 beta)
- RASSF9 (Ras association domain family member 9)
- FGF23 (fibroblast growth factor 23)
- ARID3A (AT-rich interaction domain 3A)
- CNNM1 (cyclin and CBS domain divalent metal cation transport mediator 1)
- PSMC4 (proteasome 26S subunit, ATPase 4)
- HAUS1 (HAUS augmin like complex subunit 1)
- FSBP (fibrinogen silencer binding protein)
- ADRA2C (adrenoceptor alpha 2C)
- ZBED1 (zinc finger BED-type containing 1)
- GSTM2 (glutathione S-transferase mu 2)
- DHDH (dihydrodiol dehydrogenase)
- HDHD3 (haloacid dehalogenase like hydrolase domain containing 3)
- ACHE (acetylcholinesterase (Yt blood group))
- RHPN1 (rhophilin Rho GTPase binding protein 1)
- SLA (Src like adaptor)
- TMSB15C (thymosin beta 15C)
- MYORG (myogenesis regulating glycosidase)
- INPP5F (inositol polyphosphate-5-phosphatase F)
- AKAP8 (A-kinase anchoring protein 8)
- SPMIP6 (sperm microtubule inner protein 6)
- DNAJB2 (DnaJ heat shock protein family (Hsp40) member B2)
- COPG2 (coat protein complex I subunit gamma 2)
- SOX8 (SRY-box transcription factor 8)
- ELOVL4 (ELOVL fatty acid elongase 4)
- YWHAZ (tyrosine 3-monooxygenase/tryptophan 5-monooxygenase activation protein zeta)
- MAP7D2 (MAP7 domain containing 2)
- VWA5B1 (von Willebrand factor A domain containing 5B1)
- ME2 (malic enzyme 2)
- C1D (C1D nuclear receptor corepressor)
- MIF (macrophage migration inhibitory factor)
- NUFIP2 (nuclear FMR1 interacting protein 2)
- SUPT6H (SPT6 homolog, histone chaperone and transcription elongation factor)
- ACTG2 (actin gamma 2, smooth muscle)
- DUSP28 (dual specificity phosphatase 28)
- LEF1 (lymphoid enhancer binding factor 1)
- SEC22C (SEC22 homolog C, vesicle trafficking protein)
- CTBS (chitobiase)
- NLRC3 (NLR family CARD domain containing 3)
- CLEC11A (C-type lectin domain containing 11A)
- PNRC2 (proline rich nuclear receptor coactivator 2)
- RET (ret proto-oncogene)
- CDH15 (cadherin 15)
- GDF5 (growth differentiation factor 5)
- FAF1 (Fas associated factor 1)
- TRAPPC5 (trafficking protein particle complex subunit 5)
- GRB14 (growth factor receptor bound protein 14)
- NRG4 (neuregulin 4)
- PRPF18 (pre-mRNA processing factor 18)
- DIS3L2 (DIS3 like 3'-5' exoribonuclease 2)
- MED12 (mediator complex subunit 12)
- PDS5B (PDS5 cohesin associated factor B)
- ITGA2 (integrin subunit alpha 2)
- ARHGEF26 (Rho guanine nucleotide exchange factor 26)
- STYXL1 (serine/threonine/tyrosine interacting like 1)
- TOP6BL (TOP6B like initiator of meiotic double strand breaks)
- RBM25 (RNA binding motif protein 25)
- TMEM117 (transmembrane protein 117)
- MRPS14 (mitochondrial ribosomal protein S14)
- FEM1C (fem-1 homolog C)
- STRN3 (striatin 3)
- CERS4 (ceramide synthase 4)
- COL25A1 (collagen type XXV alpha 1 chain)
- HPF1 (histone PARylation factor 1)
- LARP7 (La ribonucleoprotein 7, transcriptional regulator)
- EDIL3 (EGF like and discoidin domains 3)
- CXXC5 (CXXC finger protein 5)
- ENO1 (enolase 1)
- KRT10 (keratin 10)
- SREK1IP1 (SREK1 interacting protein 1)
- FAT1 (FAT atypical cadherin 1)
